Set: CPC006 LOVO 6H-manumycin a-10.0
Species: Homo sapiens
Database: Enrichr library LINCS L1000 Chem Pert
Set type: genes differentially expressed after treatment with a drug or compound
Resource: https://clue.io/

Up-regulated or higher (148):
- ABCA5 (ATP binding cassette subfamily A member 5)
- ACTG1 (actin gamma 1)
- ACTL7A (actin like 7A)
- ADH5 (alcohol dehydrogenase 5 (class III), chi polypeptide)
- AGRN (agrin)
- AKAP8L (A-kinase anchoring protein 8 like)
- AKAP9 (A-kinase anchoring protein 9)
- ALDOB (aldolase, fructose-bisphosphate B)
- ALOX5AP (arachidonate 5-lipoxygenase activating protein)
- ANK1 (ankyrin 1)
- ANKRA2 (ankyrin repeat family A member 2)
- ANKRD12 (ankyrin repeat domain 12)
- ANP32A (acidic nuclear phosphoprotein 32 family member A)
- AOX1 (aldehyde oxidase 1)
- AQP1 (aquaporin 1 (Colton blood group))
- ARHGEF16 (Rho guanine nucleotide exchange factor 16)
- ARHGEF3 (Rho guanine nucleotide exchange factor 3)
- ASRGL1 (asparaginase and isoaspartyl peptidase 1)
- ATAD2 (ATPase family AAA domain containing 2)
- ATP11A (ATPase phospholipid transporting 11A)
- ATP6V1E1 (ATPase H+ transporting V1 subunit E1)
- BAP1 (BRCA1 associated deubiquitinase 1)
- BATF (basic leucine zipper ATF-like transcription factor)
- BBX (BBX high mobility group box domain containing)
- BCR (BCR activator of RhoGEF and GTPase)
- BMP3 (bone morphogenetic protein 3)
- BSPRY (B-box and SPRY domain containing)
- BUB1 (BUB1 mitotic checkpoint serine/threonine kinase)
- C11ORF48
- C5 (complement C5)
- C6orf62 (chromosome 6 open reading frame 62)
- CACYBP (calcyclin binding protein)
- CALU (calumenin)
- CAPG (capping actin protein, gelsolin like)
- CAPN11 (calpain 11)
- CASP1 (caspase 1)
- CCDC144A (coiled-coil domain containing 144A)
- CCHCR1 (coiled-coil alpha-helical rod protein 1)
- CCL25 (C-C motif chemokine ligand 25)
- CCND2 (cyclin D2)
- CD33 (CD33 molecule)
- CD44 (CD44 molecule (IN blood group))
- CDHR1 (cadherin related family member 1)
- CDK12 (cyclin dependent kinase 12)
- CDV3 (CDV3 homolog)
- CEP131 (centrosomal protein 131)
- CEP68 (centrosomal protein 68)
- CEP85 (centrosomal protein 85)
- CHEK1 (checkpoint kinase 1)
- CLU (clusterin)
- CNTN1 (contactin 1)
- COQ8B (coenzyme Q8B)
- CORO1A (coronin 1A)
- CREB1 (cAMP responsive element binding protein 1)
- CRKL (CRK like proto-oncogene, adaptor protein)
- CTBP1 (C-terminal binding protein 1)
- CTF1 (cardiotrophin 1)
- CXCL9 (C-X-C motif chemokine ligand 9)
- DDX18 (DEAD-box helicase 18)
- DDX28 (DEAD-box helicase 28)
- DHRS7 (dehydrogenase/reductase 7)
- DICER1 (dicer 1, ribonuclease III)
- DNAI2 (dynein axonemal intermediate chain 2)
- DSG2 (desmoglein 2)
- EDA (ectodysplasin A)
- EDEM3 (ER degradation enhancing alpha-mannosidase like protein 3)
- ELAVL1 (ELAV like RNA binding protein 1)
- ENDOU (endonuclease, poly(U) specific)
- ENSA (endosulfine alpha)
- ENTREP3 (endosomal transmembrane epsin interactor 3)
- ERG (ETS transcription factor ERG)
- ERLIN1 (ER lipid raft associated 1)
- FAM149B1 (family with sequence similarity 149 member B1)
- FBL (fibrillarin rRNA 2'-O-methyltransferase)
- FBXL12 (F-box and leucine rich repeat protein 12)
- FNBP1 (formin binding protein 1)
- FSCN1 (fascin actin-bundling protein 1)
- FUS (FUS DNA/RNA binding protein)
- GDI2 (GDP dissociation inhibitor 2)
- GLRX5 (glutaredoxin 5)
- HBB (hemoglobin subunit beta)
- HDC (histidine decarboxylase)
- HEBP1 (heme binding protein 1)
- HGD (homogentisate 1,2-dioxygenase)
- HIGD1B (HIG1 hypoxia inducible domain family member 1B)
- HIGD2A (HIG1 hypoxia inducible domain family member 2A)
- HLF (HLF transcription factor, PAR bZIP family member)
- HLTF (helicase like transcription factor)
- HSP90B1 (heat shock protein 90 beta family member 1)
- HSPH1 (heat shock protein family H (Hsp110) member 1)
- IFNA2 (interferon alpha 2)
- IFNGR1 (interferon gamma receptor 1)
- IGHM (immunoglobulin heavy constant mu)
- IGLL1 (immunoglobulin lambda like polypeptide 1)
- IL13RA1 (interleukin 13 receptor subunit alpha 1)
- IL17RC (interleukin 17 receptor C)
- INTS3 (integrator complex subunit 3)
- JPT2 (Jupiter microtubule associated homolog 2)
- KANSL2 (KAT8 regulatory NSL complex subunit 2)
- KIF5C (kinesin family member 5C)
- KIR2DS3 (killer cell immunoglobulin like receptor, two Ig domains and short cytoplasmic tail 3)
- LOXL1 (lysyl oxidase like 1)
- LOXL3 (lysyl oxidase like 3)
- LSM14A (LSM14A mRNA processing body assembly factor)
- LYRM1 (LYR motif containing 1)
- MARS1 (methionyl-tRNA synthetase 1)
- MIA2 (MIA SH3 domain ER export factor 2)
- MNAT1 (MNAT1 component of CDK activating kinase)
- NABP1 (nucleic acid binding protein 1)
- NOX4 (NADPH oxidase 4)
- NPEPL1 (aminopeptidase like 1)
- NPHP4 (nephrocystin 4)
- NPM1 (nucleophosmin 1)
- NR0B1 (nuclear receptor subfamily 0 group B member 1)
- NR0B2 (nuclear receptor subfamily 0 group B member 2)
- NREP (neuronal regeneration related protein)
- ODR4 (odr-4 GPCR localization factor homolog)
- OR10H2 (olfactory receptor family 10 subfamily H member 2)
- P4HA2 (prolyl 4-hydroxylase subunit alpha 2)
- PHGDH (phosphoglycerate dehydrogenase)
- PHKB (phosphorylase kinase regulatory subunit beta)
- PKP3 (plakophilin 3)
- PLS1 (plastin 1)
- POLD4 (DNA polymerase delta 4, accessory subunit)
- POLE2 (DNA polymerase epsilon 2, accessory subunit)
- PTK2B (protein tyrosine kinase 2 beta)
- REEP4 (receptor accessory protein 4)
- REEP5 (receptor accessory protein 5)
- REG1CP (regenerating family member 1 gamma, pseudogene)
- RFX5 (regulatory factor X5)
- RHOV (ras homolog family member V)
- RITA1 (RBPJ interacting and tubulin associated 1)
- RPA1 (replication protein A1)
- SH3BP5 (SH3 domain binding protein 5)
- SMC1A (structural maintenance of chromosomes 1A)
- SOX11 (SRY-box transcription factor 11)
- SPEN (spen family transcriptional repressor)
- TAF1D (TATA-box binding protein associated factor, RNA polymerase I subunit D)
- TCERG1 (transcription elongation regulator 1)
- UBQLN2 (ubiquilin 2)
- VWA7 (von Willebrand factor A domain containing 7)
- WASHC3 (WASH complex subunit 3)
- WASHC4 (WASH complex subunit 4)
- XPNPEP2 (X-prolyl aminopeptidase 2)
- XYLB (xylulokinase)
- YJU2 (YJU2 splicing factor homolog)
- ZNF586 (zinc finger protein 586)
- ZW10 (zw10 kinetochore protein)

Down-regulated or lower (96):
- DCAF8 (DDB1 and CUL4 associated factor 8)
- FAM184A (family with sequence similarity 184 member A)
- FBLN2 (fibulin 2)
- MYBL2 (MYB proto-oncogene like 2)
- LINC01565 (long independently transcribed non-coding RNA 1565)
- TNFRSF4 (TNF receptor superfamily member 4)
- HROB (homologous recombination factor with OB-fold)
- CA3 (carbonic anhydrase 3)
- CPNE3 (copine 3)
- GPR25 (G protein-coupled receptor 25)
- CDK10 (cyclin dependent kinase 10)
- ADAM3A (ADAM metallopeptidase domain 3A (pseudogene))
- EGFR (epidermal growth factor receptor)
- C1D (C1D nuclear receptor corepressor)
- TRPM3 (transient receptor potential cation channel subfamily M member 3)
- IFT81 (intraflagellar transport 81)
- PTK2 (protein tyrosine kinase 2)
- ZNF287 (zinc finger protein 287)
- PSMD10 (proteasome 26S subunit, non-ATPase 10)
- TJP1 (tight junction protein 1)
- MRPL19 (mitochondrial ribosomal protein L19)
- CLN5 (CLN5 lysosomal BMP synthase)
- EYA2 (EYA transcriptional coactivator and phosphatase 2)
- SPATA6 (spermatogenesis associated 6)
- IREB2 (iron responsive element binding protein 2)
- ACOT7 (acyl-CoA thioesterase 7)
- ACAT2 (acetyl-CoA acetyltransferase 2)
- CAPNS1 (calpain small subunit 1)
- BRF2 (BRF2 general transcription factor IIIB subunit)
- BCKDHB (branched chain keto acid dehydrogenase E1 subunit beta)
- ABCC8 (ATP binding cassette subfamily C member 8)
- ADM (adrenomedullin)
- COL4A1 (collagen type IV alpha 1 chain)
- IL16 (interleukin 16)
- ZNF821 (zinc finger protein 821)
- IGHM (immunoglobulin heavy constant mu)
- HTR3A (5-hydroxytryptamine receptor 3A)
- BLMH (bleomycin hydrolase)
- LRP3 (LDL receptor related protein 3)
- ZYX (zyxin)
- ASB1 (ankyrin repeat and SOCS box containing 1)
- ASF1B (anti-silencing function 1B histone chaperone)
- GPAA1 (glycosylphosphatidylinositol anchor attachment 1)
- GNL3L (G protein nucleolar 3 like)
- CDC42BPA (CDC42 binding protein kinase alpha)
- ADCY9 (adenylate cyclase 9)
- HNRNPH2 (heterogeneous nuclear ribonucleoprotein H2)
- LSR (lipolysis stimulated lipoprotein receptor)
- EID1 (EP300 interacting inhibitor of differentiation 1)
- SHB (SH2 domain containing adaptor protein B)
- COL9A3 (collagen type IX alpha 3 chain)
- CHIC2 (cysteine rich hydrophobic domain 2)
- DDX3X (DEAD-box helicase 3 X-linked)
- EBP (EBP cholestenol delta-isomerase)
- CTTN (cortactin)
- ZSCAN12 (zinc finger and SCAN domain containing 12)
- ADGRB1 (adhesion G protein-coupled receptor B1)
- EFCAB14 (EF-hand calcium binding domain 14)
- COG7 (component of oligomeric golgi complex 7)
- ARHGAP26 (Rho GTPase activating protein 26)
- ARHGDIB (Rho GDP dissociation inhibitor beta)
- AKTIP (AKT interacting protein)
- DIPK2B (divergent protein kinase domain 2B)
- CFAP410 (cilia and flagella associated protein 410)
- CMPK1 (cytidine/uridine monophosphate kinase 1)
- AFM (afamin)
- KAZN (kazrin, periplakin interacting protein)
- IDH2 (isocitrate dehydrogenase (NADP(+)) 2)
- DDX17 (DEAD-box helicase 17)
- FGF14 (fibroblast growth factor 14)
- CYFIP2 (cytoplasmic FMR1 interacting protein 2)
- JMJD6 (jumonji domain containing 6, arginine demethylase and lysine hydroxylase)
- CRYZ (crystallin zeta)
- CPSF7 (cleavage and polyadenylation specific factor 7)
- KLF3-AS1 (KLF3 antisense RNA 1)
- SGF29 (SAGA complex associated factor 29)
- ASCL1 (achaete-scute family bHLH transcription factor 1)
- PGM5 (phosphoglucomutase 5)
- DFFB (DNA fragmentation factor subunit beta)
- CAPRIN1 (cell cycle associated protein 1)
- CDKN1C (cyclin dependent kinase inhibitor 1C)
- AKR1C1 (aldo-keto reductase family 1 member C1)
- DAG1 (dystroglycan 1)
- OXCT1 (3-oxoacid CoA-transferase 1)
- CHKB (choline kinase beta)
- ECEL1 (endothelin converting enzyme like 1)
- DAXX (death domain associated protein)
- MAPKAPK2 (MAPK activated protein kinase 2)
- ADAM28 (ADAM metallopeptidase domain 28)
- KLHDC8A (kelch domain containing 8A)
- NXT1 (nuclear transport factor 2 like export factor 1)
- AP3S2 (adaptor related protein complex 3 subunit sigma 2)
- STAT5B (signal transducer and activator of transcription 5B)
- CD47 (CD47 molecule)
- PAK6 (p21 (RAC1) activated kinase 6)
- FPGS (folylpolyglutamate synthase)
